MGS121 Human deltoid v quad PMID 15962335
Homo sapiens, Enrichr library SysMyo Muscle Gene Sets

Study: PMID:15962335
Set type: genes differentially expressed in disease samples or models against controls
Resource: http://sys-myo.rhcloud.com/

Up-regulated or higher (64):
- MAOB (monoamine oxidase B)
- COPS7A (COP9 signalosome subunit 7A)
- PLIN2 (perilipin 2)
- TCEAL2 (transcription elongation factor A like 2)
- NME2 (NME/NM23 nucleoside diphosphate kinase 2)
- SPAG1 (sperm associated antigen 1)
- TCF25 (TCF25 ribosome quality control complex subunit)
- RUSC1 (RUN and SH3 domain containing 1)
- ARF1 (ARF GTPase 1)
- ZBED5 (zinc finger BED-type containing 5)
- DDX5 (DEAD-box helicase 5)
- NAB1 (NGFI-A binding protein 1)
- TRA2B (transformer 2 beta homolog)
- HOXC4 (homeobox C4)
- THOC5 (THO complex subunit 5)
- HTATSF1 (HIV-1 Tat specific factor 1)
- TSN (translin)
- ZNF551 (zinc finger protein 551)
- STAU1SHC1
- DDX39B (DExD-box helicase 39B)
- HNRNPK (heterogeneous nuclear ribonucleoprotein K)
- NME1-NME2 (NME1-NME2 readthrough)
- PIK3CD (phosphatidylinositol-4,5-bisphosphate 3-kinase catalytic subunit delta)
- IBTK (inhibitor of Bruton tyrosine kinase)
- ECI1 (enoyl-CoA delta isomerase 1)
- CCDC181 (coiled-coil domain containing 181)
- PPP1R7 (protein phosphatase 1 regulatory subunit 7)
- CIRBP (cold inducible RNA binding protein)
- SLC4A1AP (solute carrier family 4 member 1 adaptor protein)
- SAMD9 (sterile alpha motif domain containing 9)
- BIRC3 (baculoviral IAP repeat containing 3)
- AP2M1 (adaptor related protein complex 2 subunit mu 1)
- ELL3 (elongation factor for RNA polymerase II 3)
- ASXL2 (ASXL transcriptional regulator 2)
- ANKHD1 (ankyrin repeat and KH domain containing 1)
- DDOST (dolichyl-diphosphooligosaccharide--protein glycosyltransferase non-catalytic subunit)
- PHF20L1 (PHD finger protein 20 like 1)
- CENPQ (centromere protein Q)
- TIMM17A (translocase of inner mitochondrial membrane 17A)
- THAP12 (THAP domain containing 12)
- AUTS2 (activator of transcription and developmental regulator AUTS2)
- ARPP19 (cAMP regulated phosphoprotein 19)
- SENP6 (SUMO specific peptidase 6)
- USP4 (ubiquitin specific peptidase 4)
- HERC5 (HECT and RLD domain containing E3 ubiquitin protein ligase 5)
- RRAGC (Ras related GTP binding C)
- VN1R1 (vomeronasal 1 receptor 1)
- NNMT (nicotinamide N-methyltransferase)
- IFT74 (intraflagellar transport 74)
- STRAP (serine/threonine kinase receptor associated protein)
- ANKHD1-EIF4EBP3 (ANKHD1-EIF4EBP3 readthrough)
- SCAF8 (SR-related CTD associated factor 8)
- RDX (radixin)
- FABP5 (fatty acid binding protein 5)
- GAK (cyclin G associated kinase)
- SFRP1 (secreted frizzled related protein 1)
- GATD3 (glutamine amidotransferase class 1 domain containing 3)
- HTR2C (5-hydroxytryptamine receptor 2C)
- CASP1 (caspase 1)
- INTS12 (integrator complex subunit 12)
- DCAF16 (DDB1 and CUL4 associated factor 16)
- HIGD1A (HIG1 hypoxia inducible domain family member 1A)
- GASK1B (golgi associated kinase 1B)
- PSMB1 (proteasome 20S subunit beta 1)
